Set: A549 AZD1480 1ΜM 24H
Species: Homo sapiens
Database: Enrichr library Sciplex Drug Perturbation Signatures 2025
Set type: genes differentially expressed after treatment with a drug or compound
Resource: https://jaspar.elixir.no/

Up-regulated or higher (500):
GULP1, NDUFAB1, PRCP, ALDH1A2, MAP2K6, CNNM1, HUWE1, FAM149B1, DUSP4, AP2M1, IGFBP7, S100A10, RPS7, ZFP36L1, NRG1, MEF2D, XPO1, ITM2B, PACS1, NME4, POFUT3, UBE2E3, RYBP, COL4A5, YIPF4,
FBXL17, C1QBP, TIGAR, ZMIZ1, RPRD1A, ASAP1, ANXA2, NDUFB10, VPS13C, CYFIP2, HSPG2, TMEM135, CKAP4, PUM2, TMTC4, S100A11, CREB3L2, IGF2BP3, PARK7, BCL2L1, LANCL1, SPATA17, TM7SF3, MDM2, CANX,
ABHD3, MED13, RAB11FIP3, TAF2, MYEOV, SCAP, KMT2C, PRAG1, COPB2, DOCK5, PGRMC2, ARPC3, UBAP2, OTUB1, ANKRD33B, PCDH9, MXD4, TMEM245, SCARB2, TMSB10, SLC35A4, MRTFA, SERPINE1, GPRC5A, TPI1,
FKBP4, CEACAM6, ORC4, MAPKAPK2, ATP8B1, IKBIP, HIF1A, DHCR7, IGF2BP1, TXNRD1, OS9, TRIML2, PDE4D, MARCHF6, CNOT4, TALDO1, MAP1B, GOLPH3L, RBMS2, AEBP2, MGRN1, CLU, VCL, FADS2, TGFB2,
SYNE1, ATXN10, SLX4IP, ERBIN, VPS72, CDC123, DNM3, FKBP10, HDAC8, SLC2A13, DYNLRB1, LGALS3, TOR1AIP2, NDUFV3, FOXK1, GPC6, GOLGA3, ABTB3, ACYP2, JUP, GLRX3, CNOT9, PTEN, VTI1A, TSPAN4,
AVL9, BSG, RNFT2, PIEZO1, ACTN4, BBS4, CCDC91, TRAM1, ATRX, KRT18, LITAF, DCTN1, SSRP1, ZBTB38, PMS1, HEG1, ATE1, DNASE1, TKT, NOPCHAP1, MLLT10, HNF4G, HERC2, TMEM131, SPG7,
AKR1C3, CRIM1, DZANK1, KPNA1, MAP2K5, POLDIP3, ERRFI1, S100A4, PDXK, UBE2D2, RPS21, ATAD1, CPNE3, GCNT2, ASTN2, WDR33, PHLPP1, PTPN13, MLXIP, UBE2M, HEATR5A, FNBP4, EIF4G1, HORMAD1, SMYD3,
DLG1, TRAPPC9, SUCLA2, SHC1, PTPRJ, COX5B, BZW2, AK8, CDCA7L, UBC, GSK3B, HTATIP2, AOPEP, LLGL2, GPHN, DRC8, RAB10, ELF3, TRIP12, KRT8, CLDN2, ROCK2, TBC1D5, PALS1, BMPR1B,
HADHB, EDA, CD320, CUEDC1, DENND5A, PRKRA, IDH1, SLC39A9, PHLPP2, CD81, CYRIB, KDM2B, MCM6, ABHD2, SCGB1D1, FAM107B, ZFAND5, PSMD4, MYO5A, TJP1, RTN3, IMMT, APOO, FGFR4, TNFRSF10B,
PRSS23, TAPBP, RNASEK, ABLIM1, PROCR, TARBP1, ABCC1, DAG1, LAPTM4B, CHCHD2, KIAA0319, TFE3, GLS2, RBM20, ABCB8, SLC7A11, PLD3, PUM1, PTDSS2, RAB21, RPLP0, ERC2, TRIM25, SLC35F3, ITGAV,
CADM1, DSPP, GPATCH2L, MYOF, TLN1, CD151, GALNT11, SLC25A43, RASAL2, NFAT5, APTX, PARP14, QKI, AP3D1, URM1, PTBP1, CPLANE1, GGA3, TM4SF1, TBC1D2, HMGCS1, LASP1, TMOD3, NRCAM, AKAP11,
ACACA, SPHK2, ALDH3A1, CDC42SE2, DEAF1, MYO10, SPINT2, EXOC2, EBF1, PAPPA, SUPT5H, BAX, DENND5B, PLCH1, TAGLN2, OSGIN2, RBM33, RPS3, TMTC2, PPIB, FAT1, PLA2R1, BDNF, PCYOX1, PHB2,
PPP3CA, RPS11, TNS3, EYA4, MCM7, EIF3G, UTRN, CTSD, RAB1A, XIAP, SUMF2, BLVRB, CAPN7, CST3, RHOT1, CYTH3, CAVIN1, SREBF2, EGFR, MAPRE2, GPRIN3, QSOX1, STAU2, LRCH3, PARD3B,
JAK1, TUBGCP2, PROC, NCEH1, GDF15, NEDD9, TMPRSS4, PRKX, MPZ, NPEPPS, TGFBR2, EXOSC1, DDB2, TRAPPC12, RCN1, P4HA1, USP9X, BMPR1A, SREBF1, RPS18, HILPDA, PLEKHA8, ELMO1, GOLGB1, RBM47,
RAI1, MGST3, PALS2, TANC1, ORMDL2, LPIN1, HNRNPU, HIPK3, SMAD3, GHDC, CDC42BPA, LRPAP1, TGIF1, HELZ, BLOC1S1, TUBA1A, GID8, SLC12A2, UVRAG, PLEC, SFTPA2, BCAS1, VSIG10, LRRC58, RPS2,
CPEB2, PIK3C2A, XRRA1, MCPH1, ANKRD13D, TXN2, GPX2, GARRE1, VCP, NUCB1, SPRED1, CAMK2D, ABCG2, MED27, PFN1, PSMD11, NHP2, TIMD4, S100A6, MTDH, UGDH, MESD, IRF2BP2, SRGAP1, RPL7,
SYT1, USP36, CDK8, GPR108, CLPTM1, KLHL22, GNPDA1, EREG, TMEM87B, SGCD, PPP4R3B, GALNT10, ZDHHC12, WWP2, GPC1, PLPP1, ALCAM, MTFR1, CELF1, CDPF1, CEMIP2, PIBF1, PSMC4, RAB40C, RPL19,
INVS, ATXN2, RPL38, BLTP1, RPL15, ESYT1, ALDH1A1, CERS6, CPNE8, ADAM10, TAX1BP1, SMG6, RFX3, COX6C, LMNA, ARHGAP42, ITM2C, SNX17, NACC2, COX6A1, PABPC1, COL5A2, MPG, OTUD5, ZNF721,
NT5C2, RASSF8, ARHGAP18, UQCRC2, AKR1A1, SLC22A3, FLNA, PPP1R14B, NEDD8, LAPTM4A, HECW1, SNX24, ICE1, FAM222B, LMAN1, ZNF207, ZNF280D, BCL2L13, ZBTB35, AP2B1, ADAM15, FLOT1, COX20, SIK3, FAM168A,
PKM, SENP5, LACTB2, MSRB3, EIF2AK1, EEPD1, KRT81, MAP3K14, DST, MACF1, NOP10, ENC1, UBE2H, SPOP, RRP1B, ZMYM5, RGS20, HERC1, POLR2L, RLF, TRIM9, PKD1L2, ZSWIM7, METTL25, PPP1R12A

Down-regulated or lower (500):
AAGAB, AARS1, ABCC3, ABCC4, ABI1, ABL1, ABR, ACER3, ACLY, ACSL3, ACTG1, ACTR3, AFF1, AFF4, AGFG1, AGR2, AHCYL1, AHI1, AHNAK2, AIFM2, AK1, AKAP13, AKR1B10, AKR1C2, ALDH3A2,
ANGPT1, ANKRD17, ANKRD27, ANP32B, ANXA7, APPBP2, ARB2A, ARHGAP11B, ARHGAP12, ARHGAP17, ARHGAP26, ARHGAP29, ARHGAP5, ARID1B, ARIH1, ARL15, ASPH, ASPM, ASXL1, ATP2A2, ATXN7, AUTS2, AVPI1, B4GALT5, BABAM2,
BCAS3, BFAR, BICDL1, BIRC5, BMPR2, BORCS5, BRAF, BRCA1, BRD4, BRI3BP, BRIP1, BTBD7, CAB39, CACNA1D, CALD1, CALM1, CAMSAP1, CASK, CBX5, CCAR1, CCDC138, CCDC150, CCDC57, CD44, CD55,
CDC27, CDC73, CENPF, CENPP, CEP128, CEP152, CEP192, CHN1, CKAP5, CLASP1, CLASP2, CLASRP, CLINT1, CLMN, CNKSR3, CNTNAP3, CNTNAP3B, COL4A4, COP1, CP, CPLX2, CPT1A, CREM, CSGALNACT1, CSNK2A2,
CTBP2, CTNNA1, CUL3, CYCS, CYP24A1, DAPK1, DARS1, DBF4, DCAF7, DCBLD2, DDX17, DDX46, DDX50, DESI2, DGKD, DHDDS, DIAPH1, DIS3L, DNAAF9, DNAJB6, DNAJC1, DNAJC22, DPP8, DTNB, DYRK1A,
ECPAS, ECT2, EFNA5, EHBP1, ELF2, ELOF1, ELP4, EML4, EMSY, EPAS1, EPC1, ERC1, ERCC6L2, ERGIC2, ETFA, EVA1C, EXOC6B, EXT1, FAF1, FAU, FBXO11, FBXO16, FBXO17, FBXO28, FBXW11,
FBXW7, FGB, FGD6, FGFR1, FGG, FNDC3B, FOSL1, FOXK2, FOXP1, FRAS1, FRMD3, FRS2, FZR1, GABPB1, GABRB3, GAPDH, GAREM1, GATAD2B, GDNF, GEN1, GGNBP2, GIT2, GLI2, GNA12, GNAS,
GPAT3, GPATCH8, GPCPD1, GRAMD1A, GRAMD1B, GRIN2D, H4C3, HIP1, HIPK2, HLA-E, HNF1A, HNRNPC, HNRNPUL1, HOMER2, HSP90AA1, HSPA5, ICE2, ID1, IGFBP4, IGSF11, ILF2, INF2, INO80, INTS2, IQCB1,
IQSEC2, ITGA3, ITGB5, JMJD1C, KANSL1, KARS1, KCNT2, KDELR1, KDM2A, KDM3B, KDM5A, KIAA1958, KIF11, KIF14, KIF18B, KIF2A, KIF4A, KIFC3, KLF12, KLHL20, KLHL5, KMT2E, KNTC1, KPNA3, KTN1,
KYNU, LARP1, LBR, LDHA, LHFPL2, LIMS1, LMBR1, LPGAT1, LRBA, LRMDA, LRP10, LRP1B, LRPPRC, LRRFIP2, LUC7L, LUC7L3, MAP3K2, MAP3K20, MAPKAP1, MBNL1, MBTD1, MDN1, MED13L, MED29, METTL16,
METTL6, MISP, MKI67, MLLT3, MORF4L2, MOSMO, MPP3, MRPS34, MTCL1, MTUS1, MUC5AC, MUC5B, MUSK, MYADM, MYO19, MYO1D, MYO1E, MYO6, N4BP2L2, NAMPT, NAP1L1, NCOA1, NCOA2, NCOA3, NCOR1,
NEK7, NFIA, NFIB, NFX1, NINL, NIPBL, NKAIN3, NOL9, NOP56, NOP58, NPAS2, NQO1, NR1D2, NR2F2, NRDC, NRP1, NSD2, NSMCE2, NUCKS1, NUMB, NUP153, NUP155, NUP160, OGA, ORC5,
OSBPL10, OSBPL9, PACSIN2, PAFAH1B1, PAPSS2, PAQR5, PARD3, PARP4, PATJ, PCBP2, PCDHB16, PCSK6, PDE10A, PDE3A, PDE4B, PDE7B, PDE8A, PDE8B, PDLIM5, PDS5A, PDZD8, PECR, PER2, PFKFB3, PGK1,
PHC3, PHF3, PIP5K1A, PKN2, PLAUR, PLCB4, PLEKHH2, PM20D1, PMEPA1, POLA1, POTEF, PPARG, PPP2R2A, PPP4R1, PPP6R3, PRIM2, PRKCA, PRKCSH, PRKDC, PRPF8, PRR11, PRRC2B, PSMB7, PTGR1, PTGS2,
PTPN12, PTPRA, PTPRS, PUS7, QSER1, R3HDM1, RAB31, RAB3GAP1, RALGAPA1, RARRES1, RB1CC1, RBBP8, RBFOX2, RBFOX3, RBM23, RBMX, RC3H1, RFWD3, RHOBTB1, RHPN2, RICTOR, RNASE1, RNF111, RNF13, RNF169,
RNF213, RNF217, RNF43, ROBO1, RPS23, RPS5, RRBP1, RREB1, RSF1, RSRC1, SBF2, SCAF8, SCAI, SCN8A, SEC11A, SEC31A, SEMA3C, SEPTIN7, SEPTIN9, SERBP1, SESTD1, SETD5, SF3B1, SFXN5, SGO2,
SH3D19, SH3PXD2A, SHANK2, SHMT1, SIK2, SIL1, SIPA1L1, SLC12A6, SLC23A1, SLC25A3, SLC38A1, SLC38A9, SLC41A2, SLC45A4, SLTM, SMAD2, SMC5, SMG1, SMIM44, SNRNP200, SNRNP70, SNTB2, SNX4, SOCS4, SOS1,
SPATS2, SPATS2L, SPNS1, SPRED2, SPTBN1, SRSF4, SSR1, ST3GAL3, STAT3, STIL, STK24, STK39, STT3B, STX5, TAF1, TAF15, TAF1B, TARS1, TBL1XR1, TCF12, TCF3, TCF7L2, TCOF1, TENT2, TFCP2,
TFDP2, TFPI, THRB, THSD4, TMCC1, TNFRSF1A, TNKS, TNRC6A, TNRC6B, TOP2A, TP53, TRPM7, TSPAN14, TTC21B, UBA2, UBASH3B, UBE2D3, UBE2E1, UBE2G1, UBE2K, UNC13B, USP34, USP37, USP48, VASP,
VEZT, VMP1, VPS35L, VRK1, WAC, WDFY3, WDR41, WDR43, WDR44, WDR62, WDR82, WIPF2, WSB1, WWOX, WWP1, XPNPEP3, XRN2, YBX3, YWHAE, ZBTB20, ZC3H3, ZCCHC10, ZFAND6, ZNF652, ZNF782
